Screen: Cell-essential genes in UACC-62
Species: Homo sapiens
Database: BioGRID ORCS
Description: To identify gene hits at an FDR < 0.05, ORCS estimated FDRs for the CERES Avana dataset using customized gold-standard positive and negative sets of genes. The custom positive set included genes essential in at least 90% of cell lines in both the CERES Avana dataset (PMID:29083409) and the 10 lines included in Bertomeu et al. (PMID:29038160). The custom negative set included genes essential in zero cell lines from one of the two datasets and in <=10% of the other dataset.
Cells: UACC-62 (Melanoma Cell Line)
Setup: Timecourse, 21 Days
Phenotype: cell proliferation
Library: Avana (CRISPRn, knockout, Cas9)
Format: Pool, negative selection
Genes scored: 17670
Analysis: CERES
Hit criterion: Score.2 (FDR) < 0.05
Study: Meyers RM (2017), PMID 29083409

Hits (1912):
PSMB3, RAN, PSMD7, PSMD14, KIF11, SARS1, SNRPD1, POLR2L, POLR3A, EIF2S1, RPL23, CDC123, CHAF1B, SS18L2, CCT3, RPL37, PSMA3, SNRNP200, YRDC, KPNB1, EEF2, TXNL4A, PSMA6, GINS2, LUC7L3,
YARS1, AARS1, CDC45, ATP6V1B2, SMU1, MYC, ATP6V0C, UTP15, RPL12, UTP4, VCP, RRM2, POLR2E, TRNT1, ANKLE2, EXOSC8, ETF1, RACK1, LTO1, CDK7, PSMA1, FAU, SF1, WDR82, VPS25,
NEDD1, BUB3, PCNA, NIP7, RNGTT, WEE1, WDR43, SNRPF, RSL24D1, PFDN2, ZMAT2, AIRIM, POLR2J, RRM1, POLR1C, RPS11, MAK16, ATP1A1, NARS1, TRMT112, CDC16, NSF, ATP6V1F, RPS20, GTPBP4,
RPL27, DONSON, CIAO3, PAFAH1B1, MASTL, SRBD1, RPS13, CPSF4, CDK1, PSMA2, RABGGTB, DPAGT1, PPWD1, RPLP0, PRPF31, LSM2, INTS11, SUPT6H, TARS1, DNAJC17, SNRPB, CLTC, RPS15A, PHF5A, DBR1,
PSMD3, RPL24, SDE2, OSGEP, NUDT21, POLR2B, RPS6, POLR3K, RPS29, COPB1, SBDS, SF3B3, EIF3CL, KARS1, RUVBL1, SNRPD2, HAUS1, CHEK1, ZPR1, HNRNPK, PSMC3, RPS9, CENPN, RPL4, SOD1,
TBC1D3C, DDB1, DDX56, GEMIN5, PSMB6, CHMP5, CDCA8, XAB2, PRPF19, BUD31, POLE2, MTBP, SRSF2, PRELID1, GUK1, XRCC6, DTYMK, CRKL, SPC24, ESPL1, POLR2I, NDC80, MED30, FARSB, RPL9,
PSMB5, MED8, RPS3, SNU13, ATP6V0B, TCP1, CENPK, PSMA5, TUBGCP2, RPL32, DTL, TXN, RPL10A, PPP2R1A, RPL14, NUP93, RNPC3, CCT4, DYNLRB1, ALG11, NOL10, TUT1, CFAP298, PSMB4, TAF6,
SEC13, SF3B4, TRRAP, NOP58, PLK1, DDX49, PUF60, SF3A1, RPL8, PRPF8, RPA1, CHMP6, POLR3H, PELP1, MMS22L, BUB1B, QARS1, SNRPE, BRIX1, POLR2A, CNOT3, PPA1, ELP5, XPO1, RPL27A,
PDCD11, COPG1, DDX10, RPS16, MCM2, COPS6, RPL7, UBTF, DHX37, RFC3, AFG2B, LYRM4, NCAPG, NUP43, U2AF1, TSR1, DHDDS, FERMT2, BRAF, TIMELESS, SRSF7, PSMD4, ATP6V1A, SYS1, LRR1,
ORC6, HSPA9, RPS14, RPS17, PSMA7, RPS24, RPAIN, NIFK, SSU72, RRP12, WDR75, PSMG4, HNRNPH1, DYNC1H1, DAD1, INTS3, SF3A2, CHMP4B, BRF2, NUS1, CDC7, EIF3E, CARS1, SRSF3, SF3B5,
SSRP1, PPP4C, ECD, CDC27, MDN1, POLR1A, RPL19, POLR2C, TOP2A, RPL7A, POLR2D, RPL17, ATP6V1G1, COPS5, DHX15, TAF5, RSL1D1, GGPS1, RPL11, SLU7, SFPQ, USP36, HAUS5, MTOR, POP5,
ANAPC11, POLE, ARL2, NACA, SNRPA1, CENPW, EIF1AD, PAK1IP1, SUPT5H, MARS1, GPN1, ELOB, GINS1, CWC22, TRAPPC3, ATP2A2, INTS9, USP5, PDRG1, EXOSC4, IMP3, CKAP5, FBL, TBCB, PPP6C,
SF3B1, DDX54, ACTL6A, PPP1R12A, NCBP2, UTP20, RPL18, SMC3, EIF3A, POLD3, PWP2, RPS8, CDC20, NCAPD3, SNAPC5, MDM2, CCNA2, HEATR1, SMC2, CDC5L, RBBP5, WDR74, UTP3, NELFB, NEDD8,
SPOUT1, BUD23, EIF2B3, SNAPC1, AURKB, RPL18A, SPCS3, HNRNPU, CTCF, DDX55, NVL, MED11, SCAP, GPN3, DHX8, NCBP1, CHERP, CSE1L, TTC27, TAF1C, ARIH1, RPP30, BMS1, PDCD2, RAE1,
CHD4, RPAP1, GSPT1, TAF8, HYOU1, DUT, SAE1, SF3B2, NCAPH2, CRCP, NUP133, LSM8, NFS1, SART3, NOP2, CHMP2A, FOXD4, EIF3I, SNRPG, NOC3L, SAP30BP, PRPF6, TANGO6, YARS2, CDT1,
COPA, MTREX, RPS3A, SNW1, PMPCA, PSMD6, TRAPPC11, WDR18, IPO7, RBM17, COG3, CLNS1A, YJU2, RPS28, ZNHIT2, NUP205, IARS1, SRP14, WDR12, TBC1D3H, WDR7, THOC1, ALG2, CDC23, NOP56,
HSPA5, INCENP, TMA16, MCM4, NOC4L, NCAPG2, GPN2, CSNK2B, VHL, DHX33, RACGAP1, SNRNP25, ARMC7, PAM16, RABGGTA, CPSF1, THAP1, IARS2, NUTF2, GTF2B, RBM8A, AQR, NUF2, TUBGCP5, PTK2,
TNPO3, TUBGCP3, EIF3G, EIF4A3, PIK3C3, EIF4A1, CRNKL1, NAT10, RBM39, GBF1, TLN1, ZNF830, MCM7, RPS18, RPLP2, UFM1, MVK, MVD, RFC2, PSMC5, RPL31, SACM1L, RPS12, BYSL, RCC1,
PTPA, PMPCB, RPA2, WBP11, ELP1, TINF2, EIF5, RNMT, UBE2I, DYNC1I2, BARD1, SOX10, PSMA4, RPL35, RPS19, MCM5, TBCC, HIRA, XRN2, DDX18, MED26, EXOSC1, URB1, MED1, COPB2,
UBR4, PRPF38A, TSPYL5, GTF3A, BRD4, EIF3D, IK, CCT2, EXOSC2, TPR, SBNO1, TICRR, PFDN6, DPH3, SUPT16H, AFG2A, TERF1, RUVBL2, PPP1R2, WARS1, RBM22, TPX2, RBM19, ANAPC2, USP8,
SENP6, SAP18, RPL3, NUP85, TAF7, EIF6, CIAO1, RPTOR, MED17, UBE2M, ISCU, KRR1, NELFA, ELP6, UBL5, PRPF38B, DNM2, VMP1, RBBP8, PTPN23, UFD1, RPP21, MMS19, CDK9, FEN1,
RBM25, USP7, SNRPC, PCF11, YKT6, ZBTB11, PKMYT1, SNAPC2, CDC42, IMP4, GGTLC2, IPO11, SPC25, LARS1, GAPDH, NOP16, KIN, DMAP1, CSTF1, HNRNPC, ALG14, LONP1, KANSL3, DCTN5, RPL15,
TUBB, VMA22, PRIM1, PSMD1, INTS5, RPS15, THOC7, CDCA5, RMP64, PRMT1, NCAPD2, GTF2E1, TONSL, CCNH, SRSF11, H3C15, H2BC11, LSM7, POLR3B, EXOSC6, PSMG3, SLC7A6OS, ABCF1, WDR55, PPP1R10,
RBM14, DDX41, SYMPK, PRC1, GINS3, EBNA1BP2, RPL5, RRN3, ANAPC4, NPLOC4, NOL9, NRF1, SMN2, CTDP1, POLR2F, CENATAC, PMF1, RPL13, MED6, GTF2A2, RAD21, EP400, SMG6, SMC4, JAZF1,
RPP40, PHAX, RANGAP1, SNRNP35, MPHOSPH10, ECT2, ACTR8, SNRNP70, SRP54, WDR3, TOMM22, MAT2A, EXOSC5, VARS1, RPSA, TBL3, VIRMA, UBA2, EMC3, SEC61A1, EIF2B2, PDAP1, ARCN1, TRAPPC8, RPAP2,
HINFP, EFL1, MIS18A, LSG1, CIAO2B, SMG1, NMD3, WNK1, BIRC5, YPEL5, EIF3M, CIAPIN1, ELL, SRP72, BORA, ISY1, POLR1B, RPS25, NAPA, SLC35B1, INTS7, CDC73, FBXO5, MAPK1, HMGCS1,
LSM6, SMNDC1, ELP3, SNAPC3, DNAJC9, PCBP2, DDX21, CNIH4, ACTR2, SUPV3L1, GMPS, MOCS3, LIF, GRPEL1, TSG101, POLR1E, CHAF1A, TRAPPC1, KTI12, NLE1, ATL2, EIF4G2, NOB1, GMPPB, PSMD2,
ABCE1, WDHD1, DARS1, NUP107, ILF3, NOL8, MRPL21, PSMD13, PKM, UPF2, ALG1, TERF2, MED22, NAA50, U2AF2, VPS28, PSMC1, FAM25G, RPF1, RBBP6, RRP7A, TIMM10, HNRNPM, SEH1L, SNIP1,
LSM3, RPP14, PRPF3, LETM1, ERH, EEF1A1, NOP14, EPRS1, TRAPPC4, RFT1, RPL34, MNAT1, ESF1, RPL36, RAD9A, KIF18A, PPAN, SCFD1, HDAC3, RAD17, TOP1, PSMD11, RPS2, CLP1, KIF23,
SRFBP1, RPF2, ZNF207, PLA2G10, EXOSC7, CDC6, TOPBP1, GRWD1, NUP160, RPS27A, UBA5, SASS6, PSMD12, PABPN1, SART1, MIS18BP1, HARS1, COPS4, PRPF4, SPCS2, CTNNBL1, FIP1L1, TAF10, EXOSC10, CAPZB,
INTS4, POLR2G, SKIC8, INTS6, CEBPZ, SNRNP27, SHQ1, EEF1G, CPSF2, NSMCE3, EFTUD2, UQCRC2, TIMM23, POTEG, NOL6, GARS1, MED4, PRMT5, UBE2N, PPP2CA, DNAJC11, USPL1, EIF4E, WDR5, MLST8,
ATP6V1E1, SKP2, RBM28, RPS5, PES1, ELP2, TOP3A, EMC7, CACTIN, SNF8, TMED7, NOP10, CCT8, SRSF1, PRELID3B, ARGLU1, ADSL, TAMM41, NRBP1, CUL1, NXF1, NAA15, AGAP6, KRABD5, RPL38,
PDE4DIP, EIF3F, PGS1, GNL2, TIPRL, EIF2B1, CCND1, KRI1, CENPC, NOL12, PFN1, SGF29, POLR1F, PSTK, CTR9, TBCA, PCID2, DDX42, NDUFAB1, AURKA, BRD2, SON, HSPE1, EIF3H, FCF1,
RAD51, PHB2, TTC1, PSMC6, POLR2K, ZNF492, POLD1, TFRC, NUDC, CDAN1, CHCHD1, PSMC2, IPO13, SF3A3, STX18, PAF1, CCNK, ILF2, PPARGC1B, OR4F4, CEP43, TBCD, ST20-MTHFS, HYPK, NOP9,
BANF1, COPS2, CCT5, FNTB, CPSF3, PWP1, TIMM13, DIS3, EIF3B, RBM48, RICTOR, MRPS21, GTF2H1, TTI1, MFAP1, DNM1L, COASY, ELAC2, OTOP1, TARDBP, GET1, NUCLEOLIN, NDOR1, RPE, PLRG1,
SUMO2, NUP62, CCT6A, SURF6, INTS12, U2SURP, SMG5, CEP192, CENPH, GTF2F2, AHCTF1, SNUPN, NAA25, MICALL1, PLK4, CHCHD4, CCDC174, POLR3C, NFATC2, DHPS, RRS1, TUBGCP4, UQCRH, DDX47, RCL1,
COPS3, RPLP1, RPP38, CEP131, SEM1, ZEB2, CCAR1, UBE2D3, CHORDC1, UTP18, CUL2, RPL6, AGAP5, POLR3F, MARS2, TRAIP, SRRM1, ZMYND8, LCMT1, NOTCH2NLA, CDK11A, MED18, NRDE2, PHB1, CHMP3,
MTPAP, DENR, VPS45, RNPS1, ZNHIT6, HGS, PAXIP1, GJA3, SKA3, MCL1, SCD, RPN1, NAE1, MRPL43, CYC1, GALP, CMPK1, NOL11, POLR2H, XRN1, METAP2, PPP2R2A, ILK, HMGCR, ATF4,
GTF2H4, RNF20, ZMAT5, TMEM258, COPZ1, PSME1, DNTTIP2, TAF3, RPS23, PI4KA, GPS1, POLA2, SEC61G, SYF2, CMTR1, NAA35, ZSCAN20, PYM1, MED7, YBX1, SDAD1, BOP1, INTS1, RBMXL1, LCE1C,
NOL7, UBIAD1, GINS4, GNL3, ANKRD20A2P, DDX23, PMVK, PAXBP1, CCDC86, NHLRC2, PGM3, RIOK1, POLR3E, CSTF3, EGLN1, TRIAP1, MCM6, YEATS4, ORC1, ISG20L2, COX17, CENPE, UBE2L3, METAP1, COG6,
IPO9, FMC1-LUC7L2, NUBP2, TFIP11, ZNG1B, NOM1, GCN1, ROMO1, CDK2, ZBTB35, MRPS23, RRP1, BANP, SIN3A, HAPSTR1, EEF2KMT, RFC5, RPN2, ACTR1A, ARMC5, AK6, BRF1, URI1, GPX4, XRCC5,
MRPL49, PDCD6IP, KAT5, NUCB1, NUP155, THG1L, MED9, LTV1, INO80, PPP1R8, NOLC1, RPL17-C18orf32, POLR1H, RBX1, VMA12, NHP2, MED28, KCMF1, DDX59, ACD, UQCRFS1, PNPT1, DCTN6, CTU2, PPIL4,
NUP214, DHX16, NSMCE1, ALG1L1P, HSPD1, ALDOA, DDOST, FARSA, PYROXD1, CCNL1, SOX9, BRCA1, PREB, RGPD6, TUBG1, SKP1, POGZ, MRGBP, SNRPD3, DDX27, MAD2L2, CHD1, EWSR1, WDR48, RPL23A,
TNS3, DDX51, SMARCB1, PSMB2, RAC1, OIP5, PTBP1, UPF1, CNOT2, SRP68, ZC3H8, COG2, AKIRIN2, ARFRP1, H2BC13, RPL36AL, UXS1, KRTAP4-2, ZCRB1, TSEN2, NPAT, DCLRE1B, EIF2B5, PPP1R11, EIF4B,
GNB1L, MBTPS1, AQP7, SRRT, UBR5, CLSPN, MRPL57, DIDO1, THOC5, TTK, ABHD11, HNRNPL, YAE1, SUGP1, SMARCA5, COPS8, HMGN2, ICE1, FAM86B1, RBAK-RBAKDN, EP300, BLTP2, CXXC1, ARF4, GTF3C2,
EXOSC9, XPO5, GET3, ERCC2, SETD1A, RRP15, EXOSC3, CINP, COX7C, URB2, EEF1B2, TEX10, UTP11, ABT1, RIOK2, UBC, NFYC, TICAM2, RNF4, WDR77, RTCB, NCKAP1, TOMM40, RBBP4, INTS8,
TTI2, SNAPC4, PPP2R3C, DICER1, THOC3, SLC39A7, NUP98, LIMS1, ELOA, DNAJA3, NUP88, MED20, TAF4, TARS2, GAR1, GTF3C1, DDX24, RUMY2, VRK1, CNOT1, GPHRA, CENPA, UFL1, MRPL10, UBA3,
SGO1, ETFB, HARS2, ZNG1C, METTL14, SEC16A, FTSJ3, PCBP1, MRPL33, EIF2B4, CDK6, HAUS6, CENPT, GEMIN6, RAD51D, DNAAF10, C19orf53, ZC3H18, EPC2, MRTO4, AFG3L2, ZNF407, SETD1B, HAUS3, MRPL27,
RPL7L1, PDCL, PDPK1, UNC50, PDCD6, NDC1, UTP23, MCM3AP, PPIL2, RBM42, SREK1, HAMP, KAT8, INTS2, ANAPC5, OSTC, BDP1, RNF40, UFSP2, CAD, GLE1, BRCA2, KRTAP5-7, WAC, PSMB1,
NUP54, LSM4, H3C13, DCTN2, ZNF559, ANAPC1, SLC39A1, ZNF335, PTCD3, ACSL3, BCLAF1, ATP6V1C1, BPTF, NAF1, SRF, RMI1, UBAP1, ZNHIT3, HAUS8, H2BC6, RCC1L, CAMLG, MYBBP1A, USP37, MRPL53,
FGF10, SDC1, EIF2S2, MAU2, TFAP4, TGFB1I1, SRCAP, CYCS, H3-3A, IFITM3, MCM3, MYO1H, DPY19L2, LSP1, DNAJC21, ZFP90, CWC27, TAF1D, SPDYE1, MGAT1, DDX20, ZFP69B, SPRTN, NFYB, VPS13D,
GOLGA8K, CCNB1, ADRM1, UMPS, MED29, MAD2L1, FBXW11, GTF2A1, UTP25, CEP55, NSA2, ZCCHC9, RPS7, UBA52, URM1, NBEAL1, MED15, DRG1, DR1, TBC1D3B, KATNB1, DIMT1, PSD4, EMC4, PFDN1,
PPP4R2, KEAP1, NOP53, NBPF11, RARS1, TTF2, 729574, NKAPD1, DCTN3, TXNL4B, NUP153, CPSF6, PXN, ELOA3BP, TAF2, RNF14, HSPE1-MOB4, PSMB7, GFER, TAF12, TCOF1, ESS2, PPM1E, H2AC20, C1D,
C22orf23, PSMD8, RPL28, TSFM, HJURP, H2BC4, GOLGA6A, MRPL45, BHMT2, ATP6V0D1, TSEN54, SDHD, DNAJC8, NELFE, PRPF40A, PPP1R15B, SPDL1, TRAPPC5, DHX9, NOC2L, CFD, WDR70, PPP1R7, MED21, SNRNP40,
CWF19L2, LENG8, TPI1, MRPL4, STX5, YPEL1, CLCC1, MYADM, MRPL41, CFDP1, ZNF442, POP1, ISCA2, E4F1, HAUS4, PRKRA, WDR24, BCCIP, EARS2, SMC5, ARPC4, BTAF1, SRSF10, RPAP3, ATRIP,
CCNE1, BUB1, PSMC4, PDCD5, NUBP1, SLC25A3, IFT70A, ANAPC15, PGD, TRPM7, TBCE, GOSR2, KLC2, SKA1, ING3, TWNK, NDUFS5, UBXN4, RPA3, LAMTOR3, ICE2, DOLK, TIMM44, NELFCD, AHCY,
WDR25, ZC3H7A, GTF2E2, KRT10, XRCC3, ENO1, EPN3, ATR, GTF3C6, DSCR4, SCNM1, PPME1, RPL26, MAPKAP1, SINHCAF, MRPS5, RANBP2, STRN, TAF1B, SUGT1, FXN, AP2S1, CRIPTO, HSPA14, HECTD1,
PNO1, MED19, MRPL15, HOXD13, CDC40, PRDM10, TUBA1C, RFK, RBSN, EIF1, VPS36, YTHDC1, WDR46, EXOC1, ADNP, TRIOBP, OR7D4, COG7, MRPL14, PAGR1, SUPT4H1, GEMIN4, ANKRD11, STIL, ASB4,
COG1, SLC4A7, SF3B6, DDX46, STAT5A, ZW10, SMARCE1, MRPL38, TUBGCP6, ARRB1, SRPRA, DHODH, TNNT2, FRG2, PRPF18, PIK3CB, SETDB1, E2F6, UQCRB, METTL16, PPY, POU5F1B, AATF, MRPL18, MZT1,
TGS1, ALYREF, TBC1D10A, SRP19, MCMBP, MRPS16, ATP5F1D, DHFR, KHSRP, EMC2, TMSB10, OR11H1, METTL3, TUBB8, CDC26, HIF1AN, WWTR1, SOD2, UBE2Q1, LRRC37A3, LINC03124, TPT1, CHGA, CHTF8, PGAM1,
ZNF24, GTF2H2C, PLEKHG3, LAMTOR4, TTC4, MRPS11, RTF1, COG4, PALB2, TIPIN, NFATC2IP, NMT1, SLC39A10, BUD13, SLC7A8, COX6C, ZNF699, POLR3D, MEPCE, ORC5, MRPL39, RPRD1B, MRPL55, CDIPT, UGP2,
ANKRD54, KANSL2, COX15, NOS1AP, ACTR1B, OR4F21, CHLSN, IYD, EIF3L, EXOC3, JMJD6, DROSHA, ADAR, CHMP1A, HLA-C, EMC1, TOE1, TIMCC, RTTN, ZNF468, NPM1, STRAP, XRCC2, FNBP4, SLC39A5,
CTPS1, MRPL2, SMC6, SYT1, TTF1, CNOT9, SAP130, ZNF236, PHF12, CYB5R4, GNB2, COG8, TOMM20, EXOC5, PIK3R4, RTRAF, MRPS34, PDS5A, KIF2C, ATP5F1B, ARPC2, PRR5-ARHGAP8, SLC7A5, RPS19BP1, UQCRC1,
TFAP2C, MIPEP, ACLY, RAB7A, FDPS, SMUG1, RPL37A, ZNF382, TSC22D2, ZNF254, RARRES2, DSN1, DDX6, MRPL12, PSMG2, GTF3C5, POLD2, OGDH, DDX11, KDM8, POLQ, ATP5MF, TMEM41B, BCAR1, SRSF6,
LEO1, COQ4, AP2M1, SFSWAP, FARS2, COPE, YEATS2, DEK, MOG, SPATA31A6, SH3BP1, TRMT5, GATAD2A, SET, EDAR, MRPL16, UTP6, FNTA, MRPS6, SNRNP48, RAD51C, TELO2, SMARCD1, CENPP, GLMN,
PNN, DLG1, THAP11, PFDN5, MRPL35, SSBP3, ANAPC13, MSTO1, POP4, INTS14, ASF1A, TXNRD1, WDR26, DDN, SDHC, GSTT2B, KLHL11, ZBTB17, H2AC4, EIF3J, NEDD9, VPS41, H2AC12, DNAJA1, RRP36,
TMED8, MRPS14, RFC4, CCDC137, CUL3, TSC2, RPL29, CCDC9, NDUFS1, TRMT6, INS, REV3L, NBAS, NUP35, FAF2, H2AX, H2BC14, BTBD9, GAK, CCDC59, ANKRD49, UQCRQ, PSMG1, NBPF3, NDUFB8,
SMAGP, YPEL3, ANLN, TEDC1, TEPSIN, KAT7, AARS2, UBE2Z, RPS27, ACTR6, HNRNPA2B1, VPS51, GOLGA6L1, LRPPRC, TMED2, EXOC4, C3orf38, EGLN2, DDTL, TACC3, OLFML3, ACTR10, NIPBL, PNKP, OR1J1,
EIF4G1, IFITM2, HEATR3, AIP, TMEM184A, HUS1, MIS12, RPL41, WSCD2, ZNF676, ARL4D, BCL9, PTPN1, NAGLU, ABCB10, INO80B, PPIH, YTHDF2, HSCB, SLC25A10, VPS35, HSP90B1, SDHAF2, CTU1, ANKS6,
NFRKB, ODR4, BRD8, ARPC3, HECTD2, SLX1A, CEP85, RARS2, USP10, PARN, TFAM, CCP110, NCOA4, GLRX3, NFKBIE, TNFAIP2, CBLL1, ESPN, KCNA10, WDR33, NUMA1, ATP5F1E, ZMIZ1, BBLN, KLF16,
TEDC2, NPIPA1, PFDN4, TPP2, NDUFB3, ATP6V1D, CASTOR3P, ZNF506, ANKRD36, PPRC1, SOX5, DPPA5, SAMD4A, FKBP3, NPHS1, NDUFA11, PRODH, CEP68, ITGB7, STIMATE-MUSTN1, OR5K2, VKORC1L1, KIF20A, POP7, SUDS3,
MED24, PRUNE1, PPAN-P2RY11, RPIA, GRSF1, LAMTOR2, KDM2A, MRPL50, BTF3L4, NOPCHAP1, SEPHS1, PC, NDUFB6, ZFYVE19, MKNK1, ERVW-1, RASL10A, MRPS18B, PRRC2A, KBTBD4, SPACDR, CDC37, PABPN1L, CNN2, COX5B,
NDUFB10, EPOP, FRG2C, ITGB1, CCDC6, POT1, PPA2, ZKSCAN5, RNF5, DOHH, CPAP, CADM4, COX5A, GFM1, CCDC12, DPM2, PTPMT1, TOR2A, PNISR, OR2T3, GOT2, CBX1, SLC4A5, FAM133B, DDX19A,
DLST, TFG, LCE2A, HEMK2, DBF4, SEPHS2, SEC63, PLEKHN1, HMGA1, CORO7-PAM16, PPAT, DET1, ZNF687, ACTR5, BAZ1B, MEAF6, MRPL40, UBE2H, PPIA, OR2T29, ELAVL1, ZBTB39, GOLGA6D, NMNAT1, C19orf67,
SPRR2G, NSL1, CXCL14, ZNF574, PCYT1A, MKRN1, ARID4B, FAAP20, TADA2A, RPL22L1, MRPS31, PRPF39, VCL, MFN2, NDUFA6, ASB3, KIFC2, SFR1, GIGYF1, MCM10, FPGS, BRK1, RPL30, GPAT2, ADSS2,
GLRX5, GOLGA6L10, MTERF4, SLC9B1, CTDSP2, WAPL, OR1E2, TEX2, OR2M3, IFNLR1, ZNF816-ZNF321P, NAA30, YWHAG, TAF6L, CDK12, MTG2, TWF1, RSRC2, CEP97, SCAF1, ZNF692, YY1, RIMBP3, ARMC6, C9orf78,
HSF1, SNAP29, UROD, RAC3, WDR36, NDUFA2, MPP3, SNX17, MRPL13, MST1, FBLIM1, SLC3A2
